# Enobosarm

Organism: Homo sapiens
Source: Enrichr library LINCS L1000 Chem Pert Consensus Sigs
Set type: genes differentially expressed after treatment with a drug or compound
Resource: https://maayanlab.cloud/sigcom-lincs/#/Download

Up-regulated or higher (243):
A2M, ACP5, ACSM3, ADGRL2, ADGRL4, AHNAK, ALCAM, AMD1, ANO1, ANPEP, ANXA1, ANXA6, AQP1, ARHGAP6, ARHGEF40, ARL2BP, ARL4A, ARL8B, ARMCX2, ASF1A, ASPN, ASRGL1, ATF5, BAD, BMI1,
BST2, CADM1, CANT1, CBLB, CCNB2, CCNE2, CD36, CD40, CFD, CFH, CHSY1, CLDN3, CLEC3B, CLIC1, CLIC3, CLIC5, CNDP2, CNN3, COBL, COL14A1, COL15A1, COL9A3, CPQ, CRBN, CREB3L2,
CRIP1, CRIP2, CUTA, CWH43, CXCL11, CXCL12, CXCL14, CYC1, CYP1B1, CYTIP, DCTN6, DDAH2, DEPTOR, DHRS1, DIO2, DNAJA3, ECI1, EDN3, EDNRA, EIF1AY, EIF5A, ELF5, ENPP1, ENPP4, ESR1,
FABP4, FADS2, FAM162A, FKBP1B, FKBP2, FNDC3B, FRZB, GALC, GREB1, GTPBP8, HAT1, HBB, HERC6, HGD, HNMT, HPGD, ID4, IFI27, IFI44, IFI6, IFIT3, IFIT5, IGF1, IL18, IL1R1,
INHBB, ISG15, ISLR, ISOC1, JCHAIN, KDM5D, KRT14, KYAT3, LAMP5, LANCL2, LEPROT, LGALS1, LGR4, LPAR1, LPL, LRRC17, LSM2, LTBP4, LXN, MARCKSL1, MAT2A, MATN2, MBP, MCAM, MCOLN1,
MDFIC, MEOX1, MFAP5, MGLL, MINPP1, MPZL2, MRPL13, MS4A12, MT1E, MT1F, MT1G, MT1H, MT1HL1, MX1, NAAA, NDRG2, NEBL, NEFH, NETO2, NFE2L1, NFIB, NID1, NME3, NME4, NOTCH2,
NOTCH2NLA, NPY1R, NR1H2, NR2F6, NSDHL, OGN, OLFML2A, PAK1IP1, PCP4, PCTP, PDCD4, PDE8B, PDGFD, PDGFRL, PDIA3, PDLIM4, PHACTR2, PID1, PLAT, PLOD2, PLPP1, PLPP3, PNMA1, PPARG, PPBP,
PRKACB, PTGES, PUF60, PWP1, RAB4A, RAP2A, RAPGEF2, RASGRP3, RBP1, RDH14, RET, RHOBTB1, RHOC, RNASE1, RPS4Y1, RRS1, RSAD2, SCGB2A1, SDC2, SEMA4C, SERTAD3, SFRP1, SFRP4, SIVA1, SLC25A24,
SLC26A2, SLC30A1, SLC33A1, SLC47A1, SLC61A1, SLURP1, SNAI2, SPARCL1, SPINT2, SRGN, STIP1, SUB1, SUPV3L1, TBC1D9, TCF21, TES, TFF3, TG, THBS1, THSD7A, TIPARP, TMEM106B, TMEM165, TMSB15A, TNS3,
TPBG, TRAK2, TRAPPC3, TSHR, TSPYL5, TXNDC15, TXNDC9, TXNL1, UBE2E3, UBE2N, VEGFC, VPS28, WIPI2, WWTR1, ZBED2, ZBTB38, ZNF185, ZNF217

Down-regulated or lower (246):
ABHD2, ACD, ADA, ADAM10, ADH5, ADM, AKR1A1, ALG13, ALOX5, ALOX5AP, AMDHD2, AMPD3, AP2B1, AQP9, ARHGDIB, ASNS, ASS1, ATM, AUTS2, BAALC, BACH2, BIK, BLNK, BMP2, C3,
CALM3, CAPN3, CBS, CCDC69, CCDC81, CCL20, CCNL1, CD19, CD3D, CD55, CD79A, CD79B, CD83, CDO1, CEACAM6, CEMIP, CH25H, CHAC1, CHEK1, CHERP, CHI3L1, CHI3L2, CHN1, CLEC2B, CLIP3,
CNPY3, COL6A3, COLEC12, CRKL, CSF1R, CTSH, CUL4B, CX3CR1, CXCL8, DAPK1, DCT, DGKA, DHFR, DLK1, DNTT, DOK5, DUSP2, E2F2, EGR3, EIF1AX, EIF2S2, EIF3E, EIF4A2, EIF4G1, EMP1,
EVL, EZR, F3, FAH, FAR2, FGB, FGFR3, FGR, FLOT2, FOSB, FOSL1, FOSL2, FOXG1, FPR1, FUT9, GABARAPL1, GABRE, GADD45B, GAP43, GFAP, GPM6A, GPNMB, GPRC5A, GYPC, HACD1,
HAMP, HDLBP, HMGA1, HMGCS1, HMOX1, HNRNPH1, HOXC10, HSPA6, HSPA8, ICAM1, IFITM2, IFITM3, IGBP1, IGF2BP3, IGFBP2, IGFBP3, IGLL1, IL13RA2, IL1RAP, IL32, IPO13, IRF8, IRS2, ITPKB, JUP,
KMO, KRT17, KRT19, LASP1, LCN2, LCP1, LDB2, LDHB, LEF1, LTF, LYST, MAGEA10, MAGEA12, MAGEA3, MAGEA6, MCTS1, MED1, MID1IP1, MKNK1, MLEC, MLXIP, MME, MMP7, MTA1, MYC,
NAMPT, NKX2-2, NOSIP, OFD1, OPHN1, P2RY13, PAN2, PAX5, PDE4DIP, PERP, PEX19, PGGHG, PGK1, PHC1, PKM, PLS3, PNMA2, POU2AF1, PPP1R1A, PPT1, PRKCA, PRKCH, PRODH, PRPS1, PSAT1,
PTK2, RADX, RELB, RGS20, RHOB, RPS25, RUBCNL, S100A8, S100A9, S100P, SASH3, SCD, SCD5, SCGB1A1, SCML2, SELL, SEMA3C, SERPINA1, SERPINE1, SERPINF1, SKP2, SLC1A1, SLC1A3, SLC2A3, SLC2A5,
SLC35F2, SLC38A1, SLC7A5, SOD2, SORL1, SPINK1, SPRY2, SSR4, SSX1, STX1A, SYBU, TBC1D16, TBC1D31, TCL1A, TCTN2, TFRC, TKT, TLE1, TLN1, TLR4, TMEM97, TNFAIP2, TNFRSF21, TNIK, TOB1,
TPST2, TRIB2, TSPAN8, TTC3, TUBB2B, UBL3, UCP2, USP9X, UST, VDAC1, VNN1, VPREB1, VPREB3, VSIG4, WASF1, WEE1, YBX1, YBX3, YWHAE, ZFP36L1, ZNF106
